Organism: Homo sapiens
Source: Enrichr library Gene Perturbations from GEO
Set type: genes differentially expressed after knockdown, knockout, mutation or overexpression of the named gene
Resource: http://www.ncbi.nlm.nih.gov/geo/

Up-regulated or higher (267):
ABCC3 ABI3 ACSL5 ADAMTS18 ADAMTS4 ADAMTSL1 ADGRF3 ADGRG1 ADGRG6 AFAP1L1 AIF1L ALG10 ANKRD28 ANLN ANO2 ANTXR1 APLN ARHGAP11A ARRB1 ASF1B ASPM AURKB BUB1 BUB1B CALCRL
CAVIN3 CCDC69 CCL2 CCM2L CCNA2 CCNB1 CCNB2 CCNE2 CCNF CD34 CDC20 CDC23 CDC25B CDC45 CDC6 CDCA3 CDCA5 CDCA8 CDK1 CDKN3 CDT1 CENPA CENPF CEP55 CHST1
CHST11 CIT CLDN5 CLEC1A CLIC2 CLN6 CORO2B CYP1A1 CYP27A1 DDIT4L DHCR24 DHFR DHH DLEU2 DLGAP5 DLL4 DTL DYNC2I2 E2F8 ECM1 EFNB1 EPN3 ESCO2 ESPL1 FAM124B
FAM167B FANCG FBL FCN3 FIGNL2 FOXM1 GIMAP6 GINS2 GNGT2 GPR162 GPRC5B GSDMC H1-1 H1-2 H1-5 H2AC12 H2AC13 H2AC14 H2AC15 H2AC16 H2AC17 H2AC18 H2AC20 H2AC21 H2AC4
H2AC7 H2AC8 H2AZ1 H2BC10 H2BC12L H2BC13 H2BC14 H2BC20P H2BC3 H2BC7 H2BC8 H2BC9 H3C1 H3C10 H3C11 H3C12 H3C13 H3C2 H3C3 H3C7 H4C1 H4C12 H4C13 H4C14 H4C15
H4C2 H4C3 H4C4 H4C6 HID1 HMGB2 HMGN2 HSPA12B IGFBP5 IQGAP3 ITGA6 ITGB4 ITM2A ITPR3 KDR KIF11 KIF18B KIF22 KIF4A KIFC1 KITLG KLF2 KNL1 LINC00472 LMNB1
LOC100130876 LOC1720 LYVE1 MAD2L1 MALL MAMDC2 MCM5 MCM7 MELK MIR15A MIR19B1 MIR21 MKI67 MYBL2 MYEOV NBEAL2 NCAPG2 NCAPH NID2 NOS3 NRM NRP2 NT5E NUF2 NUSAP1
P2RY2 PALD1 PCDH12 PDE2A PGF PIR PLEKHG1 PLK1 PLK4 PLLP POC1A PODXL PPM1F PPP1R14A PRC1 PRELP PRO2012 PRPS2 PTPRE PTTG1 RAB34 RAD51AP1 RAMP2 RGCC RNU4-2
RNU4ATAC RNU5D-1 RNU5F-1 RRM2 S100A3 SCARNA9L SEMA3F SERPINB2 SERTAD4 SFXN2 SIGIRR SKA1 SLC12A2 SLCO2A1 SMC4 SNHG1 SNHG12 SNORA1 SNORA10 SNORA13 SNORA4 SNORA56 SNORA5A SNORA71B SNORA75
SNORD12C SNORD15A SNORD25 SNORD26 SNORD28 SNORD42B SNORD45C SNORD50B SNORD51 SNORD78 SNORD79 SPAG5 SPC24 ST6GALNAC1 ST8SIA6 STARD8 STIL SULF2 TBC1D2 TCF19 TCN2 TEAD4 TICRR TK1 TM4SF18
TNFSF18 TNFSF4 TOP2A TPX2 TRIP13 TSPAN15 TTK UACA UBA7 UBE2T UCP2 VASH1 VTRNA1-1 VWF WDR76 XRCC2 ZNF438

Down-regulated or lower (333):
TGFB2, PIEZO2, VCAM1, SLC7A2, DLG1, AEBP1, ANGPTL4, PPARG, ICAM1, CPNE7, APLP2, TPM2, CAP2, RHOBTB3, SAT1, PPME1, PCDHB14, PCDH10, IGFBP3, SNCA, AOX1, SNORD115-17, CCDC68, PTK7, NRN1,
EFEMP2, DOK5, GYPC, PCDHB15, PTGIS, CALD1, ATP6V0A1, ACVR1, PYGO1, TMEM45A, PIP4K2C, CDH11, ADAM23, SNORD115-16, CEMIP2, LNPK, PTPRJ, MR1, KCNAB1, CFH, CXCL6, ZNF850, CDH2, ABCB1, CDH10,
ARMCX3, CCL26, SEMA3C, ADRA1B, CYBRD1, RND3, PLIN2, CYBA, PLPP4, TEAD1, SLC4A3, MELTF, PGM1, NEXN, COL4A1, SNORD114-26, ENTREP2, STK38L, ELMOD1, BMP4, DSEL, EDIL3, NCOA7, KIF13A, SNORD115-9,
FUT8, MRAP2, ROBO1, PCDHB3, MEST, SNORD115-19, JAG1, PDE10A, TMOD2, DSE, MCFD2, COPB1, PKHD1L1, SNORD115-25, ANOS1, CALU, OSMR, BICC1, PAK1, PDE5A, CXCL8, PLA2G4A, OCLN, SNORD115-22, IGFBP7,
PLXNA3, PAPSS2, ROR1, SLC9A7, PALLD, PALMD, PLOD2, LOX, SNORD115-7, POSTN, ITM2C, ATP2C1, CDH13, LTBP1, CD200, TIGAR, SP110, BMPR1A, IL13RA1, SORT1, LRIF1, MEDAG, TIAM2, PKP2, NOTCH2,
SNORD114-3, AMIGO2, P4HA1, ALCAM, TLR4, NAV1, RECK, DEGS1, NSG1, IL1R1, ATP13A3, SNORD115-33, TNFAIP3, SNORD115-23, BDNF, PCDHGB4, CPA4, NRCAM, LPXN, SULF1, LOXL1, RIGI, MYL9, TMEM191B, ACKR1,
RFLNA, PDLIM3, SIPA1L1, SC5D, SNORD115-44, ZNF667-AS1, ELL2, VCL, ITPR2, SHISA3, IFIT1, ARHGDIG, NAV2, PTPRS, CCND2, BMPER, MFSD1, ZNF462, FSTL3, TAF13, JAZF1, CNN1, ACKR4, ARMCX2, PTGS1,
SNORD115-20, CSGALNACT2, SNORD115-38, FABP4, H2BC12, TMEM217, ANGPT2, ACTA2, KCTD20, CCDC3, COL5A2, HSPB8, FBLN5, SPHK1, STC2, UBASH3B, CXCL16, HBEGF, CCDC80, CACNA2D1, TAGLN, PDIA3P1, GALNT2, GJA1, FLRT2,
FST, PACSIN3, ART4, SNORD115-36, RAB23, AHCYL2, CYP4X1, FBN2, INHBA, MRC2, HMCN1, PLSCR4, LHFPL6, APOBEC3C, KRT7, NUPR1, FILIP1L, ZFHX4, IL7R, CALCOCO2, RSPO3, CRYAB, PVR, LPAR1, SNORD115-6,
C12orf75, LRRC17, PDCD10, P3H2, MAP1B, MLLT11, APOD, PLTP, UGDH, PTGS2, CADM3, SAMD9L, GJA5, SELE, COL8A1, DPP4, SELENOM, HPS5, SLFN5, CLDN1, EXT1, NABP1, GALC, MX1, ITGAV,
ARMCX6, DCLK1, C11orf24, ULBP1, IL33R, ATP2A2, CLMP, CD44, STAT1, KLHL5, ADAM9, ZNF585B, BIRC2, FBN1, CD24, MGP, AK5, DMD, UCHL1, CPXM2, TSPAN8, WNK4, MAOA, CTSK, IFITM1,
ARID5B, MACIR, MYADM, MICAL2, NLGN1, BCL6, KLHL13, SELPLG, TPST1, MB21D2, TM9SF3, SNORD115-39, TFAP2A, LRP1, NOTCH2NLA, YIPF5, LGALS3BP, MAN2A1, ZNF737, DAW1, SNORD115-1, TMEM108, SNORD115-42, PITPNM1, DRAM1,
IGF2R, SMO, FKBP14, CCNYL1, SLC40A1, ERRFI1, SULT1E1, NEGR1, FGD4, DCBLD2, PHTF2, LIPH, MGARP, HEY2, CCNA1, CACNG7, MAPRE3, WDR47, SERPIND1, ID2, SNORD115-32, GDF6, VGLL3, MYH10, BST1,
FGF5, ENAH, CERS6, CNTN3, GAS6, GPR155, MAP1A, GPRC5A

Gene list: PDCD10 KD human GSE54095 sample 3041
Study: GSE54095
